Gene set: CRCGN014_HEPG2_24H:J02
Species: Homo sapiens
Database: Harmonizome dataset Carcinogenome Chemical Perturbation Carcinogenicity Signatures
Description: triphenylphosphine oxide 20.12 um perturbation at 24 h in HEPG2 (Carcinogenome)
Set type: small molecule perturbation
Association: gene-small molecule perturbation associations by differential expression of gene following small molecule perturbation
Measurement: gene expression by L1000 assay

Increased expression (31):
PPARG, BACE2, NUDT9, E2F2, INPP4B, CCL2, CAPN1, CIAO3, STIMATE, IKZF1, KCNK1, IDE, PEX11A, PIP4K2B, CXCL2, CCNF, HEBP1, NFATC4, NOL3, GPATCH8, HLA-DRA, DCUN1D4, HEBP2, NDUFC1, SATB1,
SMARCD2, RCN3, JADE2, MAPK3, TREM1, GRAMD1B

Decreased expression (31):
- NT5DC2 (5'-nucleotidase domain containing 2)
- TLE1 (TLE family member 1, transcriptional corepressor)
- DNAJA3 (DnaJ heat shock protein family (Hsp40) member A3)
- LDHD (lactate dehydrogenase D)
- CHMP4B (charged multivesicular body protein 4B)
- CRELD2 (CRELD disulfide isomerase 2)
- CDC20 (cell division cycle 20)
- UBE3C (ubiquitin protein ligase E3C)
- CCNB2 (cyclin B2)
- YME1L1 (YME1 like 1 ATPase)
- NISCH (nischarin)
- EGF (epidermal growth factor)
- SLC7A5 (solute carrier family 7 member 5)
- RPS5 (ribosomal protein S5)
- RAI14 (retinoic acid induced 14)
- TES (testin LIM domain protein)
- TLR4 (toll like receptor 4)
- MPO (myeloperoxidase)
- ITGB1BP1 (integrin subunit beta 1 binding protein 1)
- GRIA2 (glutamate ionotropic receptor AMPA type subunit 2)
- METTL8 (methyltransferase 8, tRNA N3-cytidine)
- POLG2 (DNA polymerase gamma 2, accessory subunit)
- ATF5 (activating transcription factor 5)
- OLFML2A (olfactomedin like 2A)
- FIS1 (fission, mitochondrial 1)
- SHROOM2 (shroom family member 2)
- FOS (Fos proto-oncogene, AP-1 transcription factor subunit)
- GRN (granulin precursor)
- CA2 (carbonic anhydrase 2)
- SCG5 (secretogranin V)
- PCNA (proliferating cell nuclear antigen)
